Organism: Mus musculus
Source: Enrichr library RNAseq Automatic GEO Signatures Mouse
Set type: genes differentially expressed between conditions of a GEO RNA-seq study

Up-regulated or higher (250):
Pcdha5, Irf2bp2, Il1a, Slc7a11, Zc3h12a, Grin1, H2-Q7, Sash1, Ubr4, Thbs1, Ehd1, Ifit3, Prpf8, Nfkbia, Chchd2, Fasn, Id3, Dedd, Ncdn, Pcdhga6, Ptges, RP24-560O24.2, H2-Q10, Relb, Osm,
Map3k8, H2-Q5, Ier5, Sap130, Asprv1, Eid3, Cxcl10, Akap1, Pvr, Chrm4, Ets2, Rgs4, Tulp2, Chtf8, Ubc, Rab5c, Hp, Nfkbiz, Tnfaip3, Pcdhgb6, Gm8818, Tsen34, Kctd10, Itpkb, Hcfc1,
Rasl11b, Il10, Tmem132a, Lars2, Mmp24, Rgmb, Snx20, Zfp646, Fosl2, Ptgs2, Tnf, Fn1, Nova2, Eif1, Slc15a3, Rasl10b, Socs3, Fdxacb1, Myd88, Sergef, Nlrp3, Cotl1, Klf2, Usp10, Rpl10-ps6,
Gm28437, Nrros, Tspan5, Helz2, Egr3, Thap6, Tnfsf9, Nfkbie, Nectin2, Zfp862-ps, Uba1, Dusp8, Clec4e, Arvcf, Ccl3, Jun, Cxcl1, Rnf187, Npas4, Gpr84, Cd69, Ski, Jund, Nfkbid, Gpr26,
Errfi1, Phlda1, Tnip3, Dlg5, Kctd12, Cdh23, Tspan13, Cd83, Pde4b, Zfp36, Cxcl2, Nav2, Foxo6, Egr1, Nr4a1, Rbfox3, Sowahc, Maff, Treml2, Htt, Il6st, Pcdhb8, Gem, C3, Patz1,
Cemip2, Dusp2, Irgq, Btg1, Saa3, Adar, Dusp5, Sez6l2, Capn12, Igdcc4, Insig1, Tigd3, Slc13a3, Noct, Arid5a, Cspg5, Prdm1, Kcnk9, Cited2, Trib1, Slc16a3, Klf6, Ms4a4a, Nlgn3, Acod1,
Mxd1, Ccl4, Ube2o, GM42641, Arl5c, Srebf2, Gpr27, Or52a24, Dusp1, Clstn1, Gpr31b, Nudcd3, Cebpb, Tmem121b, Tmem88, Dync1i1, Ccl12, Bcr, Cacng5, Rnf19b, Kdm4b, Sdc4, Tlr2, Tmem130, Irs2,
Cntnap4, Cdkn1a, Zfp36l1, Il6, Atf3, Pcdhga11, Pcdhgb2, Ptger4, Ccl5, Slc27a5, Dner, Pcdhb22, Arg2, Tgif1, Tasl2, Lrrc71, Clip2, Vamp2, Id2, Gm10273, Gm9843, Fam163b, Dusp4, Best1, Pheta1,
Sgk1, Ppp1r15a, Ccrl2, Cd14, Sybu, Il10ra, Mtcl2, Btg2, Proz, Mamdc2, Gm28036, Il1b, Birc3, Fpr1, Cdh4, Nfil3, Junb, Arhgef17, Sod2, H3f3b, Notch1, Pnrc1, Kcnk3, Ptms, Gm15280,
Clstn3, Ccbe1, Pitpnm2, Gadd45b, Fos, Rhob, Ier2, Icam1, Tagap, Cacng4, Chrnb2, Irf1, Ier3, Csrnp1, Gm17334, Pim1, Stxbp1, Fam222b, Gm10382, Ccdc177, Rbm15b, Ap3s2, Fosb, Gm15076, H2-K2

Down-regulated or lower (250):
Abcd4, Rnaseh2b, Setx, Cracr2b, Gm28557, Slk, Tagap1, AC149090.1, Dalrd3, Map3k5, Uchl3, Leng8, Ccar1, Cdk11b, Pikfyve, Tasor2, Adamts10, Brix1, Nab1, Tsc22d3, Gm14434, Cep192, 4930503L19Rik, Abca9, Fibcd1,
Tpr, Zfc3h1, Eml1, Dennd1c, Mki67, Sec62, Stx4a, Upf2, C1galt1, Cmtm5, Metap1d, Ogt, Slc4a5, Rgl2, Zfp52, Kdm5a, Dtx3, Clk4, Mrpl42, Acadm, Catsperg1, 0610030E20Rik, Anxa3, Tmem106b, Clk1,
Thoc2, Yeats2, Ptprd, Erdr1x, Appl1, Dennd4a, Gcc2, Prc1, Apc, Zbed6, Parpbp, Kcnt1, Ints6l, Zfp1006, Braf, Scfd1, Ppcdc, Taok1, Zfp932, Vps33b, Washc4, Itgb8, Gnb4, Hpgd, Miip,
Pnrc2, Pcyt2, Plaa, Cwc27, Abcc5, Plekhg1, Nusap1, Gvin4, Rmnd5a, Ncbp2, Plekha1, Pls3, Fyb1, Pclaf, Dop1a, Ahctf1, Smchd1, Apobec1, Omg, Cntrl, Ndc80, Shisa4, Cenpe, Mfap1b, Zfand6,
N4bp2, Mal2, Etfa, Snx2, Ptpre, Gm5641, Nrp1, Mia2, Rfc1, Adgb, Grm1, Itgb4, Lcorl, Cd72, Rsrp1, Oas2, Smc4, Abcc8, Dnttip2, Hltf, Xrn1, Dnajc28, Asxl2, Ift74, B3galt2,
Nucleolin, Zfp760, Pyroxd2, 9930111J21Rik2, Smim10l1, Ccdc125, Ubr5, Hhip, Med14, Vamp7, Tax1bp1, Nin, Evi2, Dnajc13, Ewsr1, Timm21, Myo9a, Rif1, Tnks, Sh3bgrl, Ubr3, Dek, Akap11, Zfp692, Pamr1,
Prpf4b, Trpm7, Eif3a, Natd1, Lpar6, Naip6, Eif2s3y, Aldh1l2, Large2, Hnrnpm, Arfgef1, Dpy19l4, Kif11, Rps6kb2, Serpina3i, Gvin2, Gm28035, Cacybp, Btaf1, Tmeff2, Hsp90b1, Ssb, Hmmr, Crybg3, Anks3,
Sparc, Cyp27a1, Mysm1, Srsf5, Paxbp1, Qpct, Dhx9, Fnip1, Supt20, Pcf11, Rock2, Myo6, Top2a, Gnpda2, Elapor2, Txnip, Cenpf, Gpr75, Ccdc47, Gm5141, Tpx2, Zmym6, GM20388, BC037034, Tmprss5,
Traf3ip3, Mphosph10, Jam3, Wwc2, Zfp617, Zfp369, Unc13c, Parp2, Nf1, Zfp445, Tmf1, Zfp943, Ganc, Pfdn1, Cep15, Evi2b, Kpnb1, Septin7, Arpc1b, Pik3r3, Bin2, Npm1, Rtkn, Csf2ra, Zfp322a,
Larp7, Dnajb7, Wdr43, Ralgapa1, Ppip5k2, Cfh, Mndal, Nrbp2, Cep78, Chrm3, Ckap5, Gnl2, Arhgap12, Lrrc45, Emc2, Epm2aip1, Ssbp1, 9930111J21Rik1, Uimc1, Golga5, LTO1, Prpf39, Pkib, Ik, Camsap2

Gene set: Strategy Pathogen Receptor-Pathogen-Derived Metabolite GSE115271 3
Study: GSE115271
